CPC002 HA1E 6H-rosiglitazone hydrochloride-10.0
Homo sapiens, Enrichr library LINCS L1000 Chem Pert

Set type: genes differentially expressed after treatment with a drug or compound
Resource: https://clue.io/

Up-regulated or higher (78):
- CD164 (CD164 molecule)
- DNASE1L2 (deoxyribonuclease 1 like 2)
- ZNF83 (zinc finger protein 83)
- RPA1 (replication protein A1)
- NPAS2 (neuronal PAS domain protein 2)
- TAFAZZIN (tafazzin, phospholipid-lysophospholipid transacylase)
- GATA3 (GATA binding protein 3)
- LAMA1 (laminin subunit alpha 1)
- NR3C1 (nuclear receptor subfamily 3 group C member 1)
- FAM234B (family with sequence similarity 234 member B)
- TRAM2 (translocation associated membrane protein 2)
- L1CAM (L1 cell adhesion molecule)
- ST3GAL6 (ST3 beta-galactoside alpha-2,3-sialyltransferase 6)
- AGTR2 (angiotensin II receptor type 2)
- HMBS (hydroxymethylbilane synthase)
- RREB1 (ras responsive element binding protein 1)
- CYP2E1 (cytochrome P450 family 2 subfamily E member 1)
- ZSCAN2 (zinc finger and SCAN domain containing 2)
- HMOX1 (heme oxygenase 1)
- PRR14 (proline rich 14)
- IGSF3 (immunoglobulin superfamily member 3)
- DYNC1LI2 (dynein cytoplasmic 1 light intermediate chain 2)
- REEP4 (receptor accessory protein 4)
- RELB (RELB proto-oncogene, NF-kB subunit)
- SOX11 (SRY-box transcription factor 11)
- TNFAIP8 (TNF alpha induced protein 8)
- IGF2BP2 (insulin like growth factor 2 mRNA binding protein 2)
- AASS (aminoadipate-semialdehyde synthase)
- PPFIBP2 (PPFIB scaffold protein 2)
- CYP2W1 (cytochrome P450 family 2 subfamily W member 1)
- HS3ST3A1 (heparan sulfate-glucosamine 3-sulfotransferase 3A1)
- OGT (O-linked N-acetylglucosamine (GlcNAc) transferase)
- AOX1 (aldehyde oxidase 1)
- PKLR (pyruvate kinase L/R)
- ARHGAP33 (Rho GTPase activating protein 33)
- GYPA (glycophorin A (MNS blood group))
- TBC1D1 (TBC1 domain family member 1)
- TPI1 (triosephosphate isomerase 1)
- ULK2 (unc-51 like autophagy activating kinase 2)
- EN1 (engrailed homeobox 1)
- CRY2 (cryptochrome circadian regulator 2)
- EPS8 (EGFR pathway substrate 8, signaling adaptor)
- CRYGB (crystallin gamma B)
- ZSCAN18 (zinc finger and SCAN domain containing 18)
- TJAP1 (tight junction associated protein 1)
- ARHGAP35 (Rho GTPase activating protein 35)
- OR10J1 (olfactory receptor family 10 subfamily J member 1)
- TEAD3 (TEA domain transcription factor 3)
- ARHGAP28 (Rho GTPase activating protein 28)
- NR2F6 (nuclear receptor subfamily 2 group F member 6)
- TCTN1 (tectonic family member 1)
- CBLL1 (Cbl proto-oncogene like 1)
- MLNR (motilin receptor)
- LIMCH1 (LIM and calponin homology domains 1)
- AGTR1 (angiotensin II receptor type 1)
- PRKCI (protein kinase C iota)
- PNLIPRP2 (pancreatic lipase related protein 2 (gene/pseudogene))
- KCNK5 (potassium two pore domain channel subfamily K member 5)
- ITGB3 (integrin subunit beta 3)
- CDC27 (cell division cycle 27)
- LONP2 (lon peptidase 2, peroxisomal)
- UGCG (UDP-glucose ceramide glucosyltransferase)
- JMJD7 (jumonji domain containing 7)
- GJB3 (gap junction protein beta 3)
- ECPAS (Ecm29 proteasome adaptor and scaffold)
- MBNL1 (muscleblind like splicing regulator 1)
- NR4A3 (nuclear receptor subfamily 4 group A member 3)
- PPP1R13L (protein phosphatase 1 regulatory subunit 13 like)
- ASAP2 (ArfGAP with SH3 domain, ankyrin repeat and PH domain 2)
- NPEPL1 (aminopeptidase like 1)
- ZWILCH (zwilch kinetochore protein)
- PAGR1 (PAXIP1 associated glutamate rich protein 1)
- CCL5 (C-C motif chemokine ligand 5)
- PIH1D1 (PIH1 domain containing 1)
- SMYD3 (SET and MYND domain containing 3)
- IGHM (immunoglobulin heavy constant mu)
- SLC25A13 (solute carrier family 25 member 13)
- CCNB2 (cyclin B2)

Down-regulated or lower (27):
- ARHGAP25 (Rho GTPase activating protein 25)
- ARPP19 (cAMP regulated phosphoprotein 19)
- ASIC2 (acid sensing ion channel subunit 2)
- ATG3 (autophagy related 3)
- BAHD1 (bromo adjacent homology domain containing 1)
- BCL7A (BAF chromatin remodeling complex subunit BCL7A)
- CACNB1 (calcium voltage-gated channel auxiliary subunit beta 1)
- CIAO1 (cytosolic iron-sulfur assembly component 1)
- CLNS1A (chloride nucleotide-sensitive channel 1A)
- COL11A2 (collagen type XI alpha 2 chain)
- CORIN (corin, serine peptidase)
- CREBBP (CREB binding lysine acetyltransferase)
- DNAL4 (dynein axonemal light chain 4)
- EIF6 (eukaryotic translation initiation factor 6)
- EVA1B (eva-1 homolog B)
- GABRA4 (gamma-aminobutyric acid type A receptor subunit alpha4)
- GAPDH (glyceraldehyde-3-phosphate dehydrogenase)
- GNPDA1 (glucosamine-6-phosphate deaminase 1)
- HADHB (hydroxyacyl-CoA dehydrogenase trifunctional multienzyme complex subunit beta)
- ITIH3 (inter-alpha-trypsin inhibitor heavy chain 3)
- KIF14 (kinesin family member 14)
- KIF20A (kinesin family member 20A)
- LCOR (ligand dependent nuclear receptor corepressor)
- NUSAP1 (nucleolar and spindle associated protein 1)
- P2RY14 (purinergic receptor P2Y14)
- RBCK1 (RANBP2-type and C3HC4-type zinc finger containing 1)
- RMC1 (regulator of MON1-CCZ1)
